Gene list: ADAR
Species: Homo sapiens
Database: Harmonizome dataset CM4AI KOLF21J CRISPRi Gene Perturbation Atlas
Description: adenosine deaminase, RNA-specific. This gene encodes the enzyme responsible for RNA editing by site-specific deamination of adenosines. This enzyme destabilizes double-stranded RNA through conversion of adenosine to inosine. Mutations in this gene have been associated with dyschromatosis symmetrica hereditaria. Alternative splicing results in multiple transcript variants. [provided by RefSeq, Jul 2010] (NCBI Entrez Gene Database, 103)
Set type: gene perturbation
Association: gene-gene perturbation associations by differential expression of gene A following perturbation of gene B
Measurement: gene expression by RNA-seq

Increased expression (260):
SCARA5, RAG2, PNLIPRP1, REP15, CYP2A6, CLCA1, TLDC2, RUMY3, C2CD4B, PCDHGB4, UTS2, CGB7, TOMM20L, HES4, HCRTR1, OVOL3, TIGIT, SPATS1, LOC122526780, KASH5, CIMIP4, ACADL, CCNA1, VCX, CLEC2A,
CFI, GAS2L2, PPARGC1A, PRR29, TBX20, CPLX3, SP9, NTRK2, SLC6A3, DPEP2, SAA4, UCP3, PCDHB6, EPPIN, WDR87, CSNK2A3, CEP295NL, CELF3, GPR52, ERAS, GSTM5, RAPSN, CACNG1, MOGAT3, OCM2,
SMIM5, NPIPA8, NAA11, B3GNT6, ADAD2, TUBB8, OLFM4, EPB42, CCL5, ATOH1, HBA1, PAX4, PLCH2, LILRB5, FAM216B, PTK6, OR2A25, FAM90A11, HOXC10, OTOR, SLC2A2, APOBEC3H, CYP4F8, GC, DOK7,
OR52E5, OR8G5, ARL14EPL, GPR35, SELP, DRC11L, SPATA31H1, PRR20G, CIMAP1B, RHEX, POU2AF2, SEPTIN12, CCDC198, TCIM, VSIR, GATA1, GATA6, CCDC42, SH3TC2, MIP, OR9H1, OR51B5, C3orf80, IL31RA, CD48,
PTGDR2, ACTL10, RLBP1, SLAMF1, OR2L2, HNF1B, NPIPB7, GDF6, STARD6, IL1R2, ADIG, SBSN, CELA2A, ATP2B3, CDK5R2, OR2A1, ONECUT3, CYP1A1, IL21R, CAMK2A, TBC1D10C, CD5L, APOC2, UBE2G1, DRD5,
PCDHGA4, CRYBB2, VNN2, PLA2G4E, CPO, BLID, STAB1, EBF2, ITGBL1, DQX1, ADGRA1, SPATA31A1, IGF2, KLK3, CHRNA6, LY6G6D, DEFB135, SERPINB7, IL25, TM4SF19, WNT10B, DKK1, RIIAD1, GCNT3, LGALS12,
HMGB4, HLA-DQA1, EPHA10, AICDA, RBM24, FCRL3, NT5C1B, AKR7A3, CD28, CLEC1A, FOXS1, KPNA7, SHOX, NLRP3, OXER1, KIF4B, TAS2R41, FUT6, GREM1, BPIFC, LRRC31, PIK3R6, PRAP1, C5orf46, PDCD1,
PASD1, IL12A, GPD1, CD3D, PODN, TPRX1, CCDC87, DOCK8, EEF1B2, SH3GLB1, ATAD2, KCND3, ZNF20, ARHGEF19, COL4A1, ZNF354B, HIVEP1, DDA1, MCM9, FEZ1, MYNN, NHERF1, PYDC1, BMP8B, PRTN3,
TRIM73, AKAP3, RHBDD3, CYP3A5, TLCD3B, MRPL45, CYS1, GTF2F2, SMIM29, TRUB2, FMO3, TMEM204, HNRNPA0, RPP14, ATP6V0C, ZBTB46, TMEM158, DMRT1, HCRT, UGDH, RGPD6, XRN1, MRPL37, ZNF101, PI4K2B,
OGFRL1, SURF4, GRIN1, TMEM233, SGCG, HMOX2, SEC23A, SAMD4B, THOC7, FGGY, SNAPC5, ACKR4, YWHAH, CENPC, RHOQ, PHF7, HGS, TRAPPC3, HAX1, ZNF487, SNIP1, DHCR7, MYL11, AAK1, PPM1G,
MTFR1, MORF4L2, ACCS, KDM7A, VSNL1, MRPS30, RGL3, NOXO1, POLR1C, POM121

Decreased expression (119):
SSUH2, RNASEL, DAO, EHD2, TREH, WNT16, ABO, GATA4, GSTT2B, ALK, LRRC8C-DT, RPA4, SCRT2, FRMPD2, AFG2B, ETV3L, SUSD2, CATSPER3, FCER1G, LOC122539214, EPOP, HCRTR2, ECHS1, AJM1, CPB2,
GON4L, KLK8, C3orf49, S100Z, SLC45A1, ST14, DUT, ABHD12, CTSO, FDXACB1, TEDC2, USP32, NME6, TCEAL4, MTDH, VIRMA, P2RY14, C9orf78, ZC3H6, TMEM229B, OGA, PYGO1, APH1A, IGFBP5, ZNF248,
KREMEN1, EBP, ASAP3, SAMD10, HYPK, PLA2G4B, NHLH1, TGFB3, TRAFD1, CXorf38, NBPF9, FAAP24, MAP2K7, UTP4, SMARCB1, FMNL1, SUMO1, NFATC2, OLFML3, SULT1A3, JSRP1, CHODL, ENG, OCA2, OR1F1,
SLC14A1, UBA5, CDK2AP2, GOT1, SASH1, RAMP1, BPNT1, RNMT, MTOR, AMBRA1, WBP1, ZNF71, AK1, ASCC2, NUMBL, AGPAT5, PROKR2, MCOLN3, BRIX1, SPACA6, EPB41, ARL6IP6, HNRNPK, ANKRD42, SESN2,
STX2, NDUFAB1, PRRT2, LARP4, TRAF1, MAGEA4, DCLK2, MTA2, THEM6, TAF15, SUFU, ARHGAP31, SSH2, EDARADD, PGD, EEIG1, PWWP3B, KNL1, PPIE
